BRD-K99252563_QL-XII-47_SKBR3_24_h_3.33_um
Homo sapiens, Harmonizome dataset LINCS L1000 CMAP Signatures of Differentially Expressed Genes for Small Molecules

Set type: small molecule perturbation
Association: gene-small molecule associations by differential expression of gene following small molecule perturbation
Measurement: gene expression by L1000 assay

Increased expression (204):
1060P11.3 ACBD3 ACVR1B ADGRG2 ADM AKAP13 AKAP8L ANKRD10 ANKRD28 APOLD1 APPBP2 ARFIP2 ARID5B ATF3 ATF6 ATXN1 AURKA AURKB BACH1 BANP BCL3 BCL6 BEX1 BIRC3 BLVRA
BNIP3L BRD2 CCNG2 CD163 CDC14B CDC34 CDK12 CDKN1B CEP350 CHIC2 CLC CLK4 CRISP3 CYP1A1 DDB2 DDIT3 DDX17 DIAPH2 DNAJB4 DNAJB9 DNAJC12 DUSP1 DUSP14 DYRK1A EFNA1
ELF1 ELL2 FAM193A FCGBP FLOT1 FOXO3 FZD5 GABARAPL1 GADD45B GATA3 GBP2 GEM GGNBP2 H1-0 H1-2 H2AC6 H2BC12 H2BC12L H2BC5 H2BC6 HBP1 HECA HES1 HEY1 HILPDA
HMOX1 HSPA6 IER3 IER5 IFRD1 IL6R IL6ST IRS1 IRS2 ITPR2 JMJD6 KAT6B KCNJ16 KDM3A KDM5A KDM5B KDM6A KHDC4 KLF6 KLHL24 KRAS KRCC1 KYNU LGALS3 MAD2L1BP
MBNL2 MED13 MID1 MINDY1 MT1X MTSS1 MVP MXI1 MYC N4BP2L2 NAMPT NAV2 NBPF10 NFAT5 NFKBIA NNMT NOTCH2NLA NR1D2 NR3C1 OSBPL11 OSER1 PCGF1 PDGFC PDK4 PER2
PFKFB3 PHF3 PHLDA1 PLCB4 PLIN2 PLK1 PLS1 PNRC1 PPBP PPM1D PPP1R15A PRG2 PSPC1 PTPN12 PYGL QPCT RAB13 RAB5A RAB9A RALBP1 RELB RETREG1 RHOBTB3 RIOK2 RIOK3
RIT1 RLF RNF24 RNMT RPP38 RPS27L RRAS2 RSRC2 RYBP S100P SAP30 SAT1 SCG5 SCGB1D2 SCGB2A2 SEC24B SERPINA1 SERTAD2 SIRT1 SLC19A2 SLC2A3 SLC31A2 SMIM7 SNAPC1 SOD2
SOX9 SQSTM1 STAT3 STC2 SWAP70 SYBU TBC1D15 TCN1 TFF3 TGIF1 TIPARP TNFAIP6 TNIP1 TNS3 TUBB2B TUFT1 TUT7 UBAP1 UBE2C UBXN7 WAC WASHC3 WEE1 YTHDC1 YY1AP1
ZBTB16 ZMYM2 ZNF24 ZNF451

Decreased expression (180):
SRSF1 DHCR24 SERPINE1 PSIP1 SRSF5 KRT81 ENOSF1 FKBP1A DLAT PLBD1 BST2 DCN HSP90AB1 DERL1 SERBP1 TMPRSS2 C7 HSPA1A RARRES1 DES SELENOW JCHAIN MCM6 GLUD1 UQCRC2
DPYSL2 NCAPD3 CLNS1A FGFR3 RRM2 SLC16A1 CTSH WFDC1 CFH GPD1L ITFG1 SDC1 ATP6AP2 AEBP1 GLUD2 FABP5 SKIC8 OAT MAT2A TARBP1 MAGEH1 ICMT SCD FCHSD2 ARPC1A
BECN1 PRKCD APLP2 PTGDS LRPAP1 MOCOS SRPX HSPA8 GZMK KLK2 IGHM SPON2 TGM2 LYPLA1 ALDH1A3 TSPYL1 TMSB15A TACSTD2 CCL5 MARCKSL1 CSTA ADGRG1 MCM4 ACSL3 CD47
SCPEP1 HACD3 HSPD1 IDH1 HOPX NBL1 GOLGA8B NDUFC2 ADA PARP1 FKBP11 ZMIZ1 MYH11 SLPI SLC25A5 MYBL2 ME2 LRP8 SYPL1 PRDX1 ATP2B4 SFN CNN1 PSAT1 ITPR1
FERMT1 FASN KRT6A BLCAP PGAM1 PHGDH RPN2 TUSC3 GZMA KRT5 AMD1 TARP ELP1 LGALS3BP ACTA2 IDH3A COL4A6 AHCY LITAF DNAJA1 TMEM230 DHCR7 SRSF7 GALNT11 PGK1
LIPA ACLY RDH11 P4HB PRKDC PTGIS HSP90AA1 KRT17 SLC2A5 RTN1 AKT1 AK2 PLXNB1 ADGRL2 TM9SF2 ASPH LPCAT4 CHGB INAVA FAM3C SEMA3C TUBB C1orf116 ALDH1A2 TFDP1
CD24 S100A2 ELOVL6 TSPAN3 CALD1 ACP3 ARPC1B UBE3C MALL GDE1 HNRNPAB COL4A5 CD46 YWHAB DLD AQP3 RPA1 PDIA4 ERMP1 PPIC INSIG1 CRLF1 PDIA6 ITGA4 MYCBP
NUP210 MXRA7 URI1 LIG1 C3
